Organism: Homo sapiens
Source: Harmonizome dataset CMAP Signatures of Differentially Expressed Genes for Small Molecules
Set type: small molecule perturbation
Association: gene-small molecule associations by differential expression of gene following small molecule perturbation
Measurement: gene expression by microarray

Increased expression (99):
- GPR20 (G protein-coupled receptor 20)
- ARID1A (AT-rich interaction domain 1A)
- CDK13 (cyclin dependent kinase 13)
- THAP3 (THAP domain containing 3)
- FCAR (Fc alpha receptor)
- HTR1B (5-hydroxytryptamine receptor 1B)
- TNS1 (tensin 1)
- PAX4 (paired box 4)
- PLEKHG3 (pleckstrin homology and RhoGEF domain containing G3)
- XIST (X inactive specific transcript)
- OR3A3 (olfactory receptor family 3 subfamily A member 3)
- SIRT5 (sirtuin 5)
- HLCS (holocarboxylase synthetase)
- BCAM (basal cell adhesion molecule (Lutheran blood group))
- ADAM22 (ADAM metallopeptidase domain 22)
- RTEL1 (regulator of telomere elongation helicase 1)
- IAPP (islet amyloid polypeptide)
- REEP2 (receptor accessory protein 2)
- MRPL41 (mitochondrial ribosomal protein L41)
- PTGDS (prostaglandin D2 synthase)
- GFI1 (growth factor independent 1 transcriptional repressor)
- CHST10 (carbohydrate sulfotransferase 10)
- KCNN1 (potassium calcium-activated channel subfamily N member 1)
- FRMD1 (FERM domain containing 1)
- RFXAP (regulatory factor X associated protein)
- FOXI1 (forkhead box I1)
- PLXDC1 (plexin domain containing 1)
- THRB (thyroid hormone receptor beta)
- COL14A1 (collagen type XIV alpha 1 chain)
- OMG (oligodendrocyte myelin glycoprotein)
- PDE3B (phosphodiesterase 3B)
- HPS1 (HPS1 biogenesis of lysosomal organelles complex 3 subunit 1)
- KANSL1L (KAT8 regulatory NSL complex subunit 1 like)
- IL22 (interleukin 22)
- IHH (Indian hedgehog signaling molecule)
- VHL (von Hippel-Lindau tumor suppressor)
- XDH (xanthine dehydrogenase)
- CHAT (choline O-acetyltransferase)
- MAPRE2 (microtubule associated protein RP/EB family member 2)
- ADAM29 (ADAM metallopeptidase domain 29)
- GNG13 (G protein subunit gamma 13)
- CCL27 (C-C motif chemokine ligand 27)
- CRIP1 (cysteine rich protein 1)
- TNNT2 (troponin T2, cardiac type)
- CBFA2T2 (CBFA2/RUNX1 partner transcriptional co-repressor 2)
- CCDC81 (coiled-coil domain containing 81)
- SLC4A4 (solute carrier family 4 member 4)
- PML (PML nuclear body scaffold)
- CDH11 (cadherin 11)
- NAB1 (NGFI-A binding protein 1)
- AGFG2 (ArfGAP with FG repeats 2)
- COL6A1 (collagen type VI alpha 1 chain)
- SRCAP (Snf2 related CREBBP activator protein)
- EGR1 (early growth response 1)
- GSAP (gamma-secretase activating protein)
- HFE (homeostatic iron regulator)
- CIB2 (calcium and integrin binding family member 2)
- NOVA2 (NOVA alternative splicing regulator 2)
- OPRPN (opiorphin prepropeptide)
- C3 (complement C3)
- FRY (FRY microtubule binding protein)
- LINC00260 (long independently transcribed non-coding RNA 260)
- ERCC2 (ERCC excision repair 2, TFIIH core complex helicase subunit)
- KCNMA1 (potassium calcium-activated channel subfamily M alpha 1)
- SIGLEC8 (sialic acid binding Ig like lectin 8)
- IBSP (integrin binding sialoprotein)
- PPP5C (protein phosphatase 5 catalytic subunit)
- COL4A1 (collagen type IV alpha 1 chain)
- ZNF280A (zinc finger protein 280A)
- FCMR (Fc mu receptor)
- RABEP2 (rabaptin, RAB GTPase binding effector protein 2)
- ATP11A (ATPase phospholipid transporting 11A)
- HSPA6 (heat shock protein family A (Hsp70) member 6)
- RIPOR2 (RHO family interacting cell polarization regulator 2)
- VASH1 (vasohibin 1)
- GRIK5 (glutamate ionotropic receptor kainate type subunit 5)
- COL4A2 (collagen type IV alpha 2 chain)
- ENTPD1 (ectonucleoside triphosphate diphosphohydrolase 1)
- ARL3 (ARF like GTPase 3)
- APAF1 (apoptotic peptidase activating factor 1)
- HHAT (hedgehog acyltransferase)
- ENOX2 (ecto-NOX disulfide-thiol exchanger 2)
- CELF3 (CUGBP Elav-like family member 3)
- CASP10 (caspase 10)
- PCBP3 (poly(rC) binding protein 3)
- OCLM
- TMEM63A (transmembrane protein 63A)
- VPS37A (VPS37A subunit of ESCRT-I)
- MAP2K7 (mitogen-activated protein kinase kinase 7)
- CST4 (cystatin S)
- BTRC (beta-transducin repeat containing E3 ubiquitin protein ligase)
- MOBP (myelin associated oligodendrocyte basic protein)
- TSKS (testis specific serine kinase substrate)
- FEZ2 (fasciculation and elongation protein zeta 2)
- TLE4 (TLE family member 4, transcriptional corepressor)
- H3C6 (H3 clustered histone 6)
- TCP11L1 (t-complex 11 like 1)
- STXBP5L (syntaxin binding protein 5L)
- HCRTR2 (hypocretin receptor 2)

Decreased expression (99):
- DGAT1 (diacylglycerol O-acyltransferase 1)
- CAMK1 (calcium/calmodulin dependent protein kinase I)
- KYAT1 (kynurenine aminotransferase 1)
- TWF2 (twinfilin actin binding protein 2)
- TTC33 (tetratricopeptide repeat domain 33)
- DOCK1 (dedicator of cytokinesis 1)
- POMT2 (protein O-mannosyltransferase 2)
- CALCOCO1 (calcium binding and coiled-coil domain 1)
- LY6D (lymphocyte antigen 6 family member D)
- UNC93B1 (unc-93B1 regulator of TLR signaling)
- POM121 (POM121 transmembrane nucleoporin)
- BTF3P11 (basic transcription factor 3 pseudogene 11)
- LMO2 (LIM domain only 2)
- C11orf16 (chromosome 11 open reading frame 16)
- MUC3B (mucin 3B, cell surface associated)
- FURIN (furin, paired basic amino acid cleaving enzyme)
- MCRS1 (microspherule protein 1)
- TNRC6B (trinucleotide repeat containing adaptor 6B)
- ADM (adrenomedullin)
- PDE12 (phosphodiesterase 12)
- LYZ (lysozyme)
- FMOD (fibromodulin)
- F8 (coagulation factor VIII)
- IDI2-AS1 (IDI2 antisense RNA 1)
- TNS2 (tensin 2)
- TIMM50 (translocase of inner mitochondrial membrane 50)
- URM1 (ubiquitin related modifier 1)
- ULBP2 (UL16 binding protein 2)
- ACBD4 (acyl-CoA binding domain containing 4)
- HAMP (hepcidin antimicrobial peptide)
- CENPO (centromere protein O)
- ENO2 (enolase 2)
- RPL13P5 (ribosomal protein L13 pseudogene 5)
- LHX6 (LIM homeobox 6)
- C10orf95 (chromosome 10 open reading frame 95)
- ITGA3 (integrin subunit alpha 3)
- C21orf91 (chromosome 21 open reading frame 91)
- HNRNPA3P1 (heterogeneous nuclear ribonucleoprotein A3 pseudogene 1)
- ZDHHC11 (zDHHC palmitoyltransferase 11)
- IRF7 (interferon regulatory factor 7)
- C8ORF60
- SLC39A1 (solute carrier family 39 member 1)
- RAB3A (RAB3A, member RAS oncogene family)
- SLC67A1-AS (SLC67A1 antisense RNA)
- BCL9 (BCL9 transcription coactivator)
- LDHB (lactate dehydrogenase B)
- CCDC198 (coiled-coil domain containing 198)
- ZNF34 (zinc finger protein 34)
- SEMA4A (semaphorin 4A)
- SLC22A14 (solute carrier family 22 member 14)
- CRLF1 (cytokine receptor like factor 1)
- VEGFC (vascular endothelial growth factor C)
- RAC3 (Rac family small GTPase 3)
- TCTN1 (tectonic family member 1)
- ZDHHC18 (zDHHC palmitoyltransferase 18)
- FAM53C (family with sequence similarity 53 member C)
- CRY2 (cryptochrome circadian regulator 2)
- MICAL3 (microtubule associated monooxygenase, calponin and LIM domain containing 3)
- CD83 (CD83 molecule)
- EHMT1 (euchromatic histone lysine methyltransferase 1)
- TICAM1 (TIR domain containing adaptor molecule 1)
- ZNF324 (zinc finger protein 324)
- JHY (junctional cadherin complex regulator)
- PTTG3P (pituitary tumor-transforming 3, pseudogene)
- CFAP69 (cilia and flagella associated protein 69)
- CYP26A1 (cytochrome P450 family 26 subfamily A member 1)
- R3HCC1L (R3H domain and coiled-coil containing 1 like)
- KCNN4 (potassium calcium-activated channel subfamily N member 4)
- ELOVL4 (ELOVL fatty acid elongase 4)
- ZIC3 (Zic family zinc finger 3)
- FBRS (fibrosin)
- PODXL2 (podocalyxin like 2)
- ZNF696 (zinc finger protein 696)
- CBX4 (chromobox 4)
- ZNF606 (zinc finger protein 606)
- H2AC16 (H2A clustered histone 16)
- SERGEF (secretion regulating guanine nucleotide exchange factor)
- ACTR8 (actin related protein 8)
- CLCN6 (Cl-/H+ antiporter 6)
- A4GALT (alpha 1,4-galactosyltransferase (P1PK blood group))
- CMKLR2 (chemerin chemokine-like receptor 2)
- SLC25A23 (solute carrier family 25 member 23)
- IRAK4 (interleukin 1 receptor associated kinase 4)
- FOSL1 (FOS like 1, AP-1 transcription factor subunit)
- PLTP (phospholipid transfer protein)
- PGR (progesterone receptor)
- CES1 (carboxylesterase 1)
- DUSP13B (dual specificity phosphatase 13B)
- BICRA (BRD4 interacting chromatin remodeling complex associated protein)
- RPAP1 (RNA polymerase II associated protein 1)
- OPA3 (outer mitochondrial membrane lipid metabolism regulator OPA3)
- ITGA10 (integrin subunit alpha 10)
- FLJ21369
- VGF (VGF nerve growth factor inducible)
- PIM1 (Pim-1 proto-oncogene, serine/threonine kinase)
- SLC47A1 (solute carrier family 47 member 1)
- CNGB3 (cyclic nucleotide gated channel subunit beta 3)
- DOC2A (double C2 domain alpha)
- CNN2 (calponin 2)

Gene list: zidovudine-3211
